Organism: Homo sapiens
Source: Harmonizome dataset Tahoe Therapeutics Tahoe 100M Perturbation Atlas
Set type: drug perturbation
Association: gene-drug perturbation associations by differential expression of gene following drug perturbation
Measurement: gene expression by RNA-seq

Increased expression (100):
- EEF1A1 (eukaryotic translation elongation factor 1 alpha 1)
- HSP90AB1 (heat shock protein 90 alpha family class B member 1)
- TPM3 (tropomyosin 3)
- RAD51B (RAD51 paralog B)
- PTMA (prothymosin alpha)
- NPM1 (nucleophosmin 1)
- PABPC1 (poly(A) binding protein cytoplasmic 1)
- RPS3 (ribosomal protein S3)
- PRELID2 (PRELI domain containing 2)
- MACF1 (microtubule actin crosslinking factor 1)
- RPL37A (ribosomal protein L37a)
- CALM2 (calmodulin 2)
- KRT18 (keratin 18)
- RPS12 (ribosomal protein S12)
- HSPA8 (heat shock protein family A (Hsp70) member 8)
- AKAP12 (A-kinase anchoring protein 12)
- DNAJC5 (DnaJ heat shock protein family (Hsp40) member C5)
- HNRNPU (heterogeneous nuclear ribonucleoprotein U)
- HSP90AA1 (heat shock protein 90 alpha family class A member 1)
- RPS6 (ribosomal protein S6)
- IMMP2L (inner mitochondrial membrane peptidase subunit 2)
- WWOX (WW domain containing oxidoreductase)
- ANKRD36 (ankyrin repeat domain 36)
- EXOC4 (exocyst complex component 4)
- EIF4B (eukaryotic translation initiation factor 4B)
- ATXN1 (ataxin 1)
- RPS2 (ribosomal protein S2)
- SPTBN1 (spectrin beta, non-erythrocytic 1)
- EIF3A (eukaryotic translation initiation factor 3 subunit A)
- BNIP3 (BCL2 interacting protein 3)
- SET (SET nuclear proto-oncogene)
- KCNMA1 (potassium calcium-activated channel subfamily M alpha 1)
- HDGF (heparin binding growth factor)
- RPS10 (ribosomal protein S10)
- DST (dystonin)
- MKI67 (marker of proliferation Ki-67)
- RPS8 (ribosomal protein S8)
- CENPF (centromere protein F)
- PRKCE (protein kinase C epsilon)
- LUC7L3 (LUC7 like 3 pre-mRNA splicing factor)
- TBC1D5 (TBC1 domain family member 5)
- BABAM2 (BRISC and BRCA1 A complex member 2)
- RPL11 (ribosomal protein L11)
- PDE4D (phosphodiesterase 4D)
- MSH2 (mutS homolog 2)
- CAMTA1 (calmodulin binding transcription activator 1)
- PNN (pinin, desmosome associated protein)
- RPL3 (ribosomal protein L3)
- ERRFI1 (ERBB receptor feedback inhibitor 1)
- GIGYF2 (GRB10 interacting GYF protein 2)
- RPS27 (ribosomal protein S27)
- PHF21A (PHD finger protein 21A)
- EEF1G (eukaryotic translation elongation factor 1 gamma)
- LDHB (lactate dehydrogenase B)
- RPL17-C18orf32 (RPL17-C18orf32 readthrough)
- BNIP3L (BCL2 interacting protein 3 like)
- BCLAF1 (BCL2 associated transcription factor 1)
- TMEM14B (transmembrane protein 14B)
- RPS27A (ribosomal protein S27a)
- PPM1L (protein phosphatase, Mg2+/Mn2+ dependent 1L)
- P4HA1 (prolyl 4-hydroxylase subunit alpha 1)
- TPI1 (triosephosphate isomerase 1)
- ANKRD36B (ankyrin repeat domain 36B)
- RAB6A (RAB6A, member RAS oncogene family)
- PCMTD2 (protein-L-isoaspartate (D-aspartate) O-methyltransferase domain containing 2)
- HSPA9 (heat shock protein family A (Hsp70) member 9)
- FUS (FUS DNA/RNA binding protein)
- RPL26 (ribosomal protein L26)
- CEP192 (centrosomal protein 192)
- YBX1 (Y-box binding protein 1)
- RPS29 (ribosomal protein S29)
- TRIO (trio Rho guanine nucleotide exchange factor)
- RPS7 (ribosomal protein S7)
- HNRNPM (heterogeneous nuclear ribonucleoprotein M)
- MXI1 (MAX interactor 1, dimerization protein)
- POLR2B (RNA polymerase II subunit B)
- FAM168A (family with sequence similarity 168 member A)
- GBE1 (1,4-alpha-glucan branching enzyme 1)
- RPS18 (ribosomal protein S18)
- RPL8 (ribosomal protein L8)
- MDGA2 (MAM domain containing glycosylphosphatidylinositol anchor 2)
- CHD1L (chromodomain helicase DNA binding protein 1 like)
- EPRS1 (glutamyl-prolyl-tRNA synthetase 1)
- RPL34 (ribosomal protein L34)
- PPP1R21 (protein phosphatase 1 regulatory subunit 21)
- SRRM1 (serine and arginine repetitive matrix 1)
- ARHGEF11 (Rho guanine nucleotide exchange factor 11)
- RPL7 (ribosomal protein L7)
- CEP250 (centrosomal protein 250)
- CCNY (cyclin Y)
- FAM13A (family with sequence similarity 13 member A)
- NCKAP1 (NCK associated protein 1)
- PHF20 (PHD finger protein 20)
- SPIRE1 (spire type actin nucleation factor 1)
- SPATS2 (spermatogenesis associated serine rich 2)
- ATRX (ATRX chromatin remodeler)
- PRPF40A (pre-mRNA processing factor 40A)
- DSPP (dentin sialophosphoprotein)
- EFNA5 (ephrin A5)
- BBX (BBX high mobility group box domain containing)

Decreased expression (100):
- EGR1 (early growth response 1)
- HSPA5 (heat shock protein family A (Hsp70) member 5)
- GAPDH (glyceraldehyde-3-phosphate dehydrogenase)
- OSMR (oncostatin M receptor)
- RAB7A (RAB7A, member RAS oncogene family)
- SMURF2 (SMAD specific E3 ubiquitin protein ligase 2)
- HERC4 (HECT and RLD domain containing E3 ubiquitin protein ligase 4)
- GNB1 (G protein subunit beta 1)
- VCL (vinculin)
- NABP1 (nucleic acid binding protein 1)
- TMSB10 (thymosin beta 10)
- NFE2L2 (NFE2 like bZIP transcription factor 2)
- CDK17 (cyclin dependent kinase 17)
- ELL2 (elongation factor for RNA polymerase II 2)
- YBX3 (Y-box binding protein 3)
- LOC102724023 (glutamine amidotransferase class 1 domain containing 3B)
- MORF4L2 (mortality factor 4 like 2)
- SPRED2 (sprouty related EVH1 domain containing 2)
- VIM (vimentin)
- TXNRD1 (thioredoxin reductase 1)
- ARPC2 (actin related protein 2/3 complex subunit 2)
- PHLDB2 (pleckstrin homology like domain family B member 2)
- ACTG1 (actin gamma 1)
- MCL1 (MCL1 apoptosis regulator, BCL2 family member)
- PTPN12 (protein tyrosine phosphatase non-receptor type 12)
- TAS2R14 (taste 2 receptor member 14)
- FBXO11 (F-box protein 11)
- WWTR1 (WW domain containing transcription regulator 1)
- ITGB1 (integrin subunit beta 1)
- KPNA4 (karyopherin subunit alpha 4)
- EIF4G3 (eukaryotic translation initiation factor 4 gamma 3)
- PNPT1 (polyribonucleotide nucleotidyltransferase 1)
- PHLDA1 (pleckstrin homology like domain family A member 1)
- WNT2B (Wnt family member 2B)
- CAPZA1 (capping actin protein of muscle Z-line subunit alpha 1)
- POTEF (POTE ankyrin domain family member F)
- POLR2A (RNA polymerase II subunit A)
- E2F3 (E2F transcription factor 3)
- SLC38A2 (solute carrier family 38 member 2)
- CRK (CRK proto-oncogene, adaptor protein)
- VDAC1 (voltage dependent anion channel 1)
- ASH1L (ASH1 like histone lysine methyltransferase)
- PARP14 (poly(ADP-ribose) polymerase family member 14)
- USP34 (ubiquitin specific peptidase 34)
- ZNF644 (zinc finger protein 644)
- SLC25A36 (solute carrier family 25 member 36)
- ATF6 (activating transcription factor 6)
- ZNF207 (zinc finger protein 207)
- MED13 (mediator complex subunit 13)
- PPP1R10 (protein phosphatase 1 regulatory subunit 10)
- PDE10A (phosphodiesterase 10A)
- STC1 (stanniocalcin 1)
- ACTR3 (actin related protein 3)
- SETX (senataxin)
- EXT1 (exostosin glycosyltransferase 1)
- SPAG9 (sperm associated antigen 9)
- RHEB (Ras homolog, mTORC1 binding)
- ERO1A (endoplasmic reticulum oxidoreductase 1 alpha)
- TRIP12 (thyroid hormone receptor interactor 12)
- RAB1A (RAB1A, member RAS oncogene family)
- BIRC6 (baculoviral IAP repeat containing 6)
- PLSCR1 (phospholipid scramblase 1)
- PPP4R3B (protein phosphatase 4 regulatory subunit 3B)
- LRPPRC (leucine rich pentatricopeptide repeat containing)
- RPS24 (ribosomal protein S24)
- IGF1R (insulin like growth factor 1 receptor)
- EML4 (EMAP like 4)
- MYL12A (myosin light chain 12A)
- ZSWIM6 (zinc finger SWIM-type containing 6)
- SNAP25 (synaptosome associated protein 25)
- ATP1B3 (ATPase Na+/K+ transporting subunit beta 3)
- CCND1 (cyclin D1)
- AGO3 (argonaute RISC catalytic component 3)
- RAD21 (RAD21 cohesin complex component)
- PDLIM5 (PDZ and LIM domain 5)
- LMAN1 (lectin, mannose binding 1)
- TPM4 (tropomyosin 4)
- NUFIP2 (nuclear FMR1 interacting protein 2)
- ATP13A3 (ATPase 13A3)
- ACTN1 (actinin alpha 1)
- CNOT4 (CCR4-NOT transcription complex subunit 4)
- AHNAK (AHNAK nucleoprotein)
- REL (REL proto-oncogene, NF-kB subunit)
- GNAI3 (G protein subunit alpha i3)
- ACTR2 (actin related protein 2)
- PYGL (glycogen phosphorylase L)
- SPDYA (speedy/RINGO cell cycle regulator family member A)
- COPA (coat protein complex I subunit alpha)
- KLF6 (KLF transcription factor 6)
- HMGA2 (high mobility group AT-hook 2)
- NIPBL (NIPBL cohesin loading factor)
- TIPARP (TCDD inducible poly(ADP-ribose) polymerase)
- RPLP1 (ribosomal protein lateral stalk subunit P1)
- KLF7 (KLF transcription factor 7)
- PRH1 (proline rich protein HaeIII subfamily 1)
- ATP11A (ATPase phospholipid transporting 11A)
- RPL4 (ribosomal protein L4)
- KDM3A (lysine demethylase 3A)
- CAP1 (cyclase associated actin cytoskeleton regulatory protein 1)
- COPB2 (coat protein complex I subunit beta 2)

Gene list: Daidzin_NCI-H23
Daidzin perturbation in NCI-H23 cell line (Tahoe Therapeutics)
